# MAX

Organism: Homo sapiens
Source: Harmonizome dataset CM4AI KOLF21J CRISPRi Gene Perturbation Atlas
Set type: gene perturbation
Association: gene-gene perturbation associations by differential expression of gene A following perturbation of gene B
Measurement: gene expression by RNA-seq

MYC associated factor X. The protein encoded by this gene is a member of the basic helix-loop-helix leucine zipper (bHLHZ) family of transcription factors. It is able to form homodimers and heterodimers with other family members, which include Mad, Mxi1 and Myc. Myc is an oncoprotein implicated in cell proliferation, differentiation and apoptosis. The homodimers and heterodimers compete for a common DNA target site (the E box) and rearrangement among these dimer forms provides a complex system of transcriptional regulation. Mutations of this gene have been reported to be associated with hereditary pheochromocytoma. A pseudogene of this gene is located on the long arm of chromosome 7. Alternative splicing results in multiple transcript variants. [provided by RefSeq, Aug 2012] (NCBI Entrez Gene Database, 4149)

Increased expression (372):
TNFRSF13B, GABRA4, ATP1B1, PLD5, ADAD2, TNFAIP3, BRINP3, POSTN, RAPSN, F7, C9orf152, EDDM3A, GLRA3, TRDN, DPPA2, PLK5, BMP8B, KCNJ4, HBA1, SPOCK2, FGF20, ZBTB5, TSLIG1, RAI2, CELF6,
CD200R1L, MAGEA3, TMEM151A, HYAL3, ECEL1, PCDHGB3, AZGP1, SLC25A45, TMEM171, CCDC38, S100A6, WAS, BTBD19, GPR78, EBI3, NR2F2, DKK2, NLRP2, POPDC3, DNAH8, SHISA3, BANF2, POU5F2, PF4V1, DNAJB7,
TTC36, RNASEL, NPY, EMCN, SPINK13, KRT72, FAM216B, DIO2, VCL, ZNF879, LDHC, TPPP, RNF38, PRR22, GPAT2, SLC10A4, TEN1, TRIB3, ARID5B, ADRA1A, NOTO, SPMAP1, HTRA3, HEY1, DUSP9,
SLC2A9, CYP2C8, LMNTD1, IGSF21, MASP1, PAPOLB, ACTL6B, LOC124900192, GATA4, CDKL3, CNGA4, HNF1A, MYH2, MYH3, C2orf72, TMEM278, THSD8, LY6S-AS1, TNS1-AS1, INSYN1, H2BW1, H2BC17, CFAP206, CFAP141, MINAR2,
DNAI7, EPOP, ALDOB, RAG2, NTM, ZNF688, PABPC1L2A, PRB2, TM6SF1, CTBS, OR2A7, FAM3D, TBX22, SLC22A10, SLC22A14, MYT1L, FLT3, GPR75, TMPRSS11D, UPK3B, CST11, ENPP2, PYDC1, FOSL1, FAM43A,
BARX1, CELA2A, SPDYE17, FAM186A, PRRT4, PDE1B, ADGRG1, HAP1, C1orf167, SIM2, TMEM17, ZIC5, CXCL16, IDO2, COL6A3, CSRP1, GPR18, RNF112, DAPL1, OXGR1, CERS3, SDR42E2, PLA2G12B, KCNS1, ETNPPL,
HHATL, CLRN1, CRTAC1, FCRLB, SLC6A20, RFX4, SLC38A8, PKLR, SLC40A1, ERMN, HS3ST4, COL28A1, DCT, LYPD5, PCDHGB4, MFGE8, SLA2, LYPD1, CLC, LRRC9, RTBDN, VWA3A, IL1A, RGCC, CNGB3,
SIAH3, SFRP5, EGR1, TEX12, PTH2R, CHRNA6, PTPN20, ABCB4, SERPINA5, CCDC183, CRHR1, KLF4, LRRC7, HPX, SLC52A1, OR2F1, LSMEM2, CDH19, PEBP4, ALDH3B2, TAPBPL, C22orf42, HCLS1, LY96, FCER1G,
FADS6, HLA-G, ZBED6, NBR1, IL20RA, GBX2, PIK3C2G, ACSM5, CARD9, PTGDS, MT1M, SERPINB9, COL5A2, NAT2, SNTN, MAPK15, LGALS14, UPK1A, CEACAM16, PAQR6, TRIM29, NOTCH4, RBPJL, FCN1, KCNH6,
PSORS1C1, CDH8, OR14A16, ZNF518B, BBS12, COL12A1, ASTN2, HTR1F, CRYBB1, TDRD10, MED13L, ZNF772, IDH2, EFS, TMEM61, STRN3, UGCG, GPNMB, PLS3, PCED1B, ABCA1, XKR4, GNG5, CLU, APP,
NDUFAF6, TDRD1, PDGFB, RASA2, MYT1, SH3KBP1, FMN1, ZNF385B, TMSB10, SLC25A26, JMJD1C, KAZN, EPB41L4A, COX6A1, CTNNA2, GUCY2C, OSBPL10, BKGD, BTBD10, AR, MYL9, NAB1, CUX2, RBM41, SKIL,
CD99, GPHRA, PITPNC1, NEU1, PPP1R1A, UNC5B, MAGI2, RPS27L, MCF2L2, LHFPL6, ITGB5, RAPGEF1, FICD, COL10A1, FHIP1A, SCYL2, CDK5RAP2, LRP1B, DCTN2, MARCHF1, KIF27, GATC, KLHL28, ARID3A, DLG2,
FLT1, FAM120B, ENTREP2, CAP2, RBFOX1, PTPN3, RNF111, DCC, BBS9, CD81, AGPAT1, PGM1, CALD1, SMC6, MACROH2A2, YBX2, RECQL4, BCAS3, CSTPP1, ABCF3, ZMAT4, EPHA2, TSPAN6, TRNP1, TPM1,
DUSP16, VPS37B, PTPMT1, LIMD1, ZNF580, SUN2, MARK1, TBC1D1, MDK, GRIA3, PICALM, HIPK2, NTN4, DOCK6, LINGO2, CNKSR2, ATP8A2, LRP1, TECTA, STAG3, TBC1D9, TRIM73, PTGFRN, SLC2A10, HECW1,
DDB2, CCDC88A, CSP2, LDHD, DIABLO, TMEM45B, LRATD1, BGLAP, NFIX, PHF24, SEPTIN3, H3C1, TMEM74B, USP9X, EVI5L, ZMAT3, ZNF608, FN1, KPNA2, IGSF1, GMDS, RIPK1

Decreased expression (173):
CYB5R1, EMC8, RNF123, CPT1A, DSC3, RNF166, SNAI3, CUL1, NME2, ZBTB14, CSTB, MRPL42, DDX46, C14orf132, TRPM6, PTMA, SLC24A1, ANKRD45, ZNF684, NOL4, SARDH, COPS3, ZC3H15, DRG2, TMEM265,
BBOX1, HSP90AA1, SPATA21, TTC23L, CDKL2, UBE2I, UBE2D2, PRRG2, ZNF764, GMPPB, NAA60, PRDX1, KCNQ2, PODXL2, DDHD2, BTN2A2, SMIM29, RAB1B, RPL8, MYOM1, MAP10, NID2, DDX21, SSB, ATP11C,
NACA, LSG1, MPST, TBC1D4, NAP1L4, S100PBP, NUCLEOLIN, NPM1, ERLIN1, GSPT1, GPATCH11, ITGA5, ZNF416, ATAD1, GSTM4, ATP2C2, ZNF181, ASPG, RENBP, CRYBG1, DUSP13B, SPDYE10, DRC3, SMOC1, LYNX1,
C1orf74, NME5, PSD4, KIF1C-AS1, ALK, AKAP14, SCN4A, HES4, LDHAL6A, FAM186B, FGF22, FGF23, EXOC3L2, ADGRB1, ADAMTSL4, SLC5A5, ARHGAP24, YBX3, CYP27B1, RXRB, DGKG, AGER, ANXA9, IGSF6, HLA-DMA,
C19orf84, ANKRD7, SEC31B, RASSF6, RASGRP4, GADD45B, CLEC4A, CUZD1, RAB24, ARRDC3, DNAJB2, H2AZ1, BCAT1, CEP350, RPL22L1, PPM1K, ALMS1, AHCY, ANP32A, IQGAP2, EIF3E, ANP32E, EARS2, EIF4G1, CCT6A,
NR2F6, ACBD7, USP51, TSC22D2, RNF114, NIPSNAP1, LAPTM4B, ZNF704, RAB5C, STYX, PGAP6, EIF4G2, EIF4G3, H1-1, ADORA2A, YBX1, TAS2R20, ARHGEF37, HCN3, TOMM20, NDST2, GPRIN1, THAP8, FOXB1, NAIF1,
VAMP5, DNAJC15, LYRM7, H3-3B, APTX, XBP1, PIGB, ZCCHC24, SPIN2B, COL13A1, RPL27, COX10, EIF5AL1, TBC1D17, DARS1, NEIL2, MRPL47, NME1, TRMT112, POMP, MAGEH1, FAM13A, MAML3
